# Genes Changed In Cerebellum Of 3 Wk ATXN2Q127 Mice E-MTAB-6293

Organism: Homo sapiens
Source: Enrichr library HDSigDB Human 2021
Set type: gene signatures collected for Huntington's disease research
Resource: https://www.hdinhd.org/

Genes (528):
GPR50, GLT8D1, MYBL1, MAFA, ARMC1, TBC1D15, EMB, DCUN1D1, VMA21, GNPNAT1, USP1, RNPC3, AKAP11, KIAA0825, SNX6, PLS3, H2AZ1, AMY1A, AMY1B, ARFRP1, XPO4, SRSF3, TMX3, FAM76B, RHOBTB2,
UBE3A, ERLIN1, GET4, DMAC2L, VCPIP1, PEX2, C1QBP, FCHO2, USP34, PIGW, L3HYPDH, FAM187A, TMEM117, SH2D4B, RBBP4, GCHFR, DDX6, GEMIN2, B3GALT1, SLC30A4, KY, COX7C, FAM199X, SEH1L, COPB1,
GABRG2, ATP1B2, RPS7, FBXO11, ZNF347, USO1, QDPR, ACTN4, MTMR10, RBBP7, FBXO30, TRIM36, MBD3, RAP1B, PUM2, ORC3, PDE12, UNC50, HNRNPCL1, MBL2, ZNF790, PDCD10, EVI5, CNOT7, RANBP2,
COL16A1, ZRANB2, EXTL1, FOXP4, EIF2S2, DDX51, IREB2, PIK3C2A, PHGDH, CCNH, CDKL2, EIF1AX, PDE1C, YTHDF3, UBE2E1, CDADC1, KLK6, NDUFAB1, GINS3, TRA2A, KDM6A, PAFAH1B1, TMED5, CORO6, SHLD1,
OSGEP, PRR16, TIAL1, CDC50A, PRKCG, TMEM100, ZBTB33, PDS5B, DOC2B, TBC1D14, RYBP, DNAH11, ARMCX5-GPRASP2, CPEB2, BET1, NT5C3A, MAGEH1, KANSL1L, TDRKH, ACSL4, RGS8, ZNF638, RAPGEFL1, INPP4B, ATP5MC3,
NFYA, CREM, THNSL1, ROPN1B, SLC39A9, RPL13, EPM2AIP1, HAT1, MLH1, BCAR1, KRT1, ZNF665, TTPA, NGLY1, TPT1P8, CLDND1, PRPS1, SRSF7, IMPA1, HNRNPC, ZCCHC10, ZFYVE16, KRAS, GPR34, ADCYAP1,
NAA35, NAA50, AFG2A, MRPS14, TNFAIP8, KCNAB3, GHITM, SEMA3A, PRDM6, PRPF19, GLDC, ETFA, TNPO1, RAMAC, RBMX, HIRA, CLVS2, PTPRM, SMIM26, TMSB4X, UTY, CHUK, SLC25A14, ALAS2, B3GALT2,
TGS1, LTN1, SAMD12, ANKRD28, DMXL1, CASP3, CNOT6L, SMIM30, RPL22L1, PELP1, SCRN3, ELN, GNAI3, AKIP1, SLC9A6, UBE2W, EIF1, MEI4, POLE4, PDE6D, YIPF5, HSD3B2, SLF1, EIF3E, CHCHD2,
AMY1C, UBE2G1, SPRYD7, SYNPR, CNOT6, MPP7, EVC2, G2E3, ANKRD46, CFAP161, ATR, MRPL35, SACM1L, PTPN12, ATP11B, ZNF354C, TXNL1, VBP1, SPOPL, PIGF, HFM1, RANBP17, SLC22A4, NDFIP2, RAP1BL,
LARP4, RAPGEF5, CHST8, CLK4, GCNT1, GMNN, HNRNPCL4, CSTF3, METTL9, FAM107B, TMEM86A, CCNL1, KBTBD8, ACOT9, COQ10B, CLK1, NSMCE2, BBS12, COL23A1, DPY19L4, ZCCHC18, SPTSSA, SDHAF4, CAPS2, SENP5,
RPRD1A, STMN4, COPRS, GPRASP2, ARFGEF1, PCDHGC5, KPNA3, SLCO6A1, COA6, CCDC87, TTC14, QSER1, HNRNPCL2, COG5, NAP1L1, STAG2, GLRX2, KATNBL1, ZNF780A, RPS6KA3, CHMP2B, ORC4, ZNF148, SNX5, SAR1B,
RIF1, GABBR2, ANKRD34B, ADPRM, RAP1A, NFATC2IP, ZNF654, CREBZF, FOXO4, ERH, OSGIN2, MOSPD1, TMX1, ARHGAP15, SYPL1, MCM8, DDX3Y, MARCHF7, TRIQK, HSD3B1, AMY2B, FUNDC1, NAA15, TSGA10, CCNC,
PLEK, HLTF, GTF2E2, AMY2A, PRRT2, ELOC, STARD3NL, CPSF6, RCHY1, INTS6L, COCH, ALOXE3, PSMB5, CACNB4, GMPS, SELENOT, BRWD3, PFN2, DGKH, ZNF780B, CYBC1, TRIM59, PRR22, ORC2, DACH1,
ZCCHC12, PURA, ADAM10, SNRPF, MBTPS2, WDR3, NAE1, LRRC42, GIN1, PHYHIP, ZNF880, MKX, SPCS3, TMEM167A, CEP70, SCAMP3, SRSF1, CCDC85A, SCLT1, RNF182, COX6B2, LAMP2, CNTF, SLC16A4, CFL2,
SRSF10, NCAPG2, EIF5A2, KCTD9, NSD2, UBE2A, YWHAB, HBA2, HNRNPLL, PTP4A1, HINT1, CACYBP, XIAP, NR3C1, IVNS1ABP, BIRC8, RAB11A, GHR, PSENEN, ZNF160, ZSCAN21, CRK, ARB2A, TMEM216, ROPN1,
ZNF277, AGPAT2, MAPK12, FAM229B, RDH10, RPL27, FBXL5, PAPPA, RPL5, ZNF383, PIK3R3, TMEM38B, PIPOX, AMMECR1L, ZNF706, ZNF711, CNEP1R1, HRH3, EIF1AY, NDUFB11, XPO1, SCAI, SLC71A2, CARNMT1, LIG4,
OPN3, IGFBP5, VMP1, ESCO1, UXS1, STRAP, KLHL27, CAAP1, SLC29A3, UBXN11, ANKRD13C, MTURN, POGLUT2, CFAP47, CDC73, CLEC10A, POP1, ATL3, PRIM1, BCAP29, ARMCX6, RDM1, SDHAF3, RPS16, ENO3,
MTAP, ZFX, SDCBP, MOSPD2, NEK7, METAP1D, AICDA, SOCS5, DUSP12, RIT2, RAMACL, NBEAL1, KLHL1, FSD1L, ELAVL2, C1D, RAB18, CCDC38, RNF11, HBA1, ATG4C, ITGB6, NRSN2, OAZ3, NEDD1,
DZIP3, MATR3, KLHL28, ALDH3B2, STXBP3, ZMAT1, RRAGA, MCCC1, ARSK, WSB1, POLR1F, FYTTD1, DDX20, FUT9, KBTBD3, CD63, TRAPPC2, CENPL, EIF4A1, SAMD8, DDB2, SLC28A2, ZNF664, LSM14A, CDC14B,
HNRNPU, ZNF429, ZNF451, LNPEP, DKK2, ATP6V1H, NUDCD1, PRDX4, RAB14, SORCS2, LMBRD2, EDC3, DAGLA, CDC14C, UBLCP1, MPLKIP, COPS5, THEM4, NUP160, LRCH2, MOG, SHQ1, JRKL, AASDHPPT, TPT1,
CHCHD2P9, CTSO, LHX5, STAG3, EFR3A, THOC1, SUZ12, ATP5MC2, UQCRQ, SERPINI1, PLA2G15, TGFBR1, RBM12B, PSMG3, MRPL55, ANKRD29, FAM135A, ZDHHC17, SFMBT1, R3HCC1L, TMEM68, RSBN1L, GRID2IP, RPS27A, MACIR,
DDX3X, FAR1, PEX6

Study: E-MTAB-6293
